Organism: Homo sapiens
Source: Enrichr library L1000 Kinase and GPCR Perturbations
Set type: genes differentially expressed after knockdown, knockout, mutation or overexpression of the named gene
Resource: https://clue.io/

Up-regulated or higher (300):
AARS1, ABCB11, ABCG4, ABO, ACHE, ACTL7B, ADAMTS13, AGAP2, ALOX12B, ANKZF1, ANTXR1, AOC4P, APBB3, ARAP2, ARFGEF2, ART1, ASCL3, ASMTL-AS1, AVPR2, B4GALNT1, BAZ2B, BCAT2, BCKDK, BICC1, BIRC3,
BMP8B, BPY2, BSG, BTG4, C22orf31, C22orf46P, C9, CACNA1E, CACNA1G, CACNA1I, CAPN10, CARF, CAVIN3, CCDC7, CD180, CD68, CEP112, CEP131, CEP152, CLCN6, CNTFR, COL4A4, COLQ, COQ8A, CRHR2,
CRYBB2, CS, CST1, CTIF, CXXC1, CYP2U1, DCAF4, DGCR6L, DHRS12, DHX57, DNAH17, DNAJB12, DUSP7, DUX4L8, DYM, EBP, EDA, EDC4, EDN2, ELP6, EPHA3, ERAP2, ESRRA, ETV2, EXTL1,
F9, FAIM, FAM182A, FARP2, FCGR1A, FGF21, FGF22, FGF8, FHIP2B, FKBP2, FLT3, FMNL1, FMO1, FMO4, FSCN2, FUT7, GALR2, GBF1, GDF2, GGTLC2, GLP1R, GOLGA8G, GP6, GPR4, GPX4,
GRIN2D, GRK1, GRK4, GSR, GSTT4, H2AC4, H2AP, H3-4, H6PD, HCG9, HES1, HIP1, HLA-DRB4, HMX1, HNRNPH3, HR, HROB, HSPA12A, HSPB1, HTR1A, IFNA17, IKZF4, INPP4B, INPPL1, IRF7,
ITPK1, KCNE2, KCNJ13, KCNJ5, KIF17, KIF25, KLF3-AS1, KLHL29, KLKB1, KRI1, KRT35, L3MBTL1, LCAT, LDLR, LHB, LIMS3, LIPA, LMAN2, LOC100129648, LOC100134713, LOC100507424, LRPPRC, LRRC59, LTB4R, MAGEF1,
MAP3K7, MAPK4, MAPK8IP3, MBL1P, MED31, MERTK, MFAP4, MGAT1, MGAT5, MLL4, MLNR, MMP24, MMP25, MNS1, MRPL48, MXD4, MYH6, N4BP3, NAT8B, NBR2, NCOR2, NENF, NEURL1, NFU1, NINJ2,
NMT1, NPHP4, NPR3, NR5A1, NSUN5P2, NSUN7, NTNG1, NUP214, OGA, OR51E2, P3H3, PALS1, PAPPA2, PARP11, PAXBP1, PCDH1, PCDHA2, PCDHGC3, PCNX2, PCYT2, PDCD6, PDE11A, PDHA2, PI4KB, PIDD1,
PIERCE1, PIP4K2B, PKMYT1, PLCG2, PMS2P1, PNPLA3, POM121, POPDC2, PRKCI, PRKG2, PSAP, PSG11, PTPN21, PYGO1, RABGGTA, RACK1, RAD51D, RAD52, RAF1, RANBP10, RAP1GDS1, RAPSN, RASGRP2, RBMXL2, RBMY2FP,
RDH8, RFC1, RHOBTB2, RHOT2, RIN1, ROBO4, RPL12, RPL15, RPL37, RTEL1, RXFP3, SAR1A, SCARB1, SCT, SEC14L3, SEMA3F, SETDB1, SFI1, SFSWAP, SHCBP1L, SHH, SIPA1L1, SIRPB1, SKI, SLC12A4,
SLC26A6, SLC38A12, SLC5A7, SLC6A11, SLC8B1, SMC6, SMR3A, SMYD5, SNCG, SPAG11A, SPATA1, SPDEF, SPTBN5, SREBF2, SREK1IP1, SSX1, STMN3, STX10, SUGP2, SYT12, TAF7, TASL, TCN2, TEX14, TLE6,
TLX2, TOB2, TP53TG5, TRADD, TTC39A, TTLL5, TUBA8, TUBB6, TYR, UCN, UNC119, VANGL1, VARS1, VPS53, WDR55, WWP2, ZBTB22, ZBTB7C, ZC3H7A, ZFR2, ZFTRAF1, ZMYND10, ZNF471, ZNF614, ZNF688

Down-regulated or lower (300):
ELOVL6, CCDC33, TIPRL, CCR7, DTYMK, UBR5, PPP2R1B, B3GALT5, REPIN1, APH1A, CREBL2, INTS8, ABCD4, H2AC17, RRP15, RPS19, TBC1D29P, TAF5, CARD10, RNF41, SCG3, CHD9, NECTIN3, HNRNPA1, PRKAB2,
RBM4B, ZNF227, MBNL2, PHF2, PTPRH, GTF2F1, GRIN2B, OPRM1, IL18RAP, MEGF8, CSPG4, DLGAP1, CEP97, GPR85, ITFG1, MYO10, AHI1, MAP3K5, SUOX, ABCD2, LTK, FAM120C, KLRB1, IARS2, TOR1A,
TPMT, RIMS1, HIF1A, H2BC12, TCP10L3, TCP11L1, GINS3, SENP3, NOS2, PLEKHA5, TAF2, NUFIP1, STOML1, HPCAL4, KAT8, RRH, KCNJ9, BCL2A1, RPS10, IER3, SLC9A7, ADAMTS3, OR52A1, AAK1, GPR135,
DEXI, GAPDH, RAB8B, ASCL2, HMHB1, GPATCH4, INCENP, RNF138, CHRNE, SLCO1A2, SMAD9, MORC1, OSBPL10, AKIRIN2-AS1, GCNT2, ZFP37, GZMA, UBA6, JAK3, RPH3A, PCIF1, PRAMEF11, ST8SIA3, IHH, PARD6B,
C5AR2, BLCAP, CD101, PRAME, XIAP, H2AC15, SCRN3, UCHL5, SLC7A5, GNAS, KRT7, PIMREG, PXN, CD207, TBC1D10B, FOXN2, CLCA4, SSX5, EMC2, SP3P, TEX11, ZSCAN32, SLC35F5, THAP10, OTUD4,
ATP1A3, NDST3, PAX6, TMEM243, TWF1, TMC7, KCNQ3, CAPN6, SPACA1, LOC145678, DIAPH2-AS1, ST7L, TMF1, SMIM2, TAAR3P, CAMK2A, NT5C2, HMGB1, NKRF, TNP1, NRG2, GMEB1, TMEM248, OTUD7B, MAGEA11,
DNAJC8, C1orf50, RAD9A, FBXO38, LRP8, CRYZL1, UNC5C, C10orf88, ZSCAN12, KLF1, CCDC82, SLC25A42, ZMYM5, SLC25A4, LRCH1, TRIM31, STK4, RFX3, SETD4, SCARA3, TRIM46, DCAF17, ANXA2, TRMT9B, LRCH3,
USH1C, LAD1, PEX19, SLC67A1, NEUROD6, WASL, RAB3A, NIN, NUP50, BTN2A2, SUZ12, DHX40, YTHDC2, ERC2, DDX47, FLJ13224, LOC100507164, UTP18, SLITRK2, GTF2H1, OR5I1, TBC1D15, ZNF385D, DNALI1, BRINP2,
CHPF, MGAT4C, ANAPC10, HS2ST1, CD55, FOXA2, PRKCA, MRPL20, HUWE1, KBTBD4, ITGB3, RPS6KB1, CDC27, NR1I2, DDX43, TP63, CYLC1, TFIP11, GRM7, ZNF174, IL3, CD48, F2RL2, RPL9, BACE1,
FBXO4, NCOR1, MTHFSD, TRIM58, CLEC4M, CABP1, ITGB5, MTUS1, SCN2B, EDEM1, GPR75, PRR16, SORT1, GPD2, TNKS, MATCAP2, RAB1B, MCCC1, SLC18A1, DDX25, MYL6B, TEX41, DDAH1, TBR1, EXOSC2,
PHKA1, RREB1, TPPP3, CH25H, CDKL1, AAMP, STX6, CD3E, BRF2, F2RL3, NSD3, PACC1, OCLM, RPAP3, LINC00328, NPAS2, LLPH, TLE4, CDK5R2, CD96, KLRG1, ST3GAL4, GRM1, TP53AIP1, UGT8,
RBM34, STK3, CHD7, CCDC91, NPY2R, ERC2-IT1, MYOF, KNL1, AKAP6, ZNF609, EEF1E1, DENND4A, ERCC3, KIFAP3, RAB3GAP1, CLDN18, UTP25, IDI2-AS1, GRM6, COIL, DENND5B, KCNA3, FAM186A, API5, BAZ2A

Gene list: RPS6KA3 knockdown 96h HCC515
